Set: MGS99 Murine quad dysf v ctl PMID 15811552
Species: Mus musculus
Database: Enrichr library SysMyo Muscle Gene Sets
Study: PMID:15811552
Set type: genes differentially expressed in disease samples or models against controls
Resource: http://sys-myo.rhcloud.com/

Up-regulated or higher (112):
- Aass (aminoadipate-semialdehyde synthase)
- Acsl5 (acyl-CoA synthetase long-chain family member 5)
- Alad (aminolevulinate, delta-, dehydratase)
- Alox5ap (arachidonate 5-lipoxygenase activating protein)
- Ankrd1 (ankyrin repeat domain 1)
- Apobec2 (apolipoprotein B mRNA editing enzyme, catalytic polypeptide 2)
- Atf3 (activating transcription factor 3)
- Bcat2 (branched chain aminotransferase 2, mitochondrial)
- Btg2 (BTG anti-proliferation factor 2)
- C3ar1 (complement component 3a receptor 1)
- Casp1 (caspase 1)
- Cbr2 (carbonyl reductase 2)
- Ccl12 (C-C motif chemokine ligand 12)
- Ccl2 (C-C motif chemokine ligand 2)
- Ccl7 (C-C motif chemokine ligand 7)
- Ccn1 (cellular communication network factor 1)
- Cd14 (CD14 antigen)
- Cd59a (CD59a antigen)
- Cd68 (CD68 antigen)
- CIDEASIK1
- Clpx (caseinolytic mitochondrial matrix peptidase chaperone subunit)
- Cmtm6 (CKLF-like MARVEL transmembrane domain containing 6)
- Cpa3 (carboxypeptidase A3, mast cell)
- Cptp (ceramide-1-phosphate transfer protein)
- Ctnnbl1 (catenin, beta like 1)
- Ctss (cathepsin S)
- Dcxr (dicarbonyl L-xylulose reductase)
- Dnajb1 (DnaJ heat shock protein family (Hsp40) member B1)
- Dusp1 (dual specificity phosphatase 1)
- Egr1 (early growth response 1)
- Egr2 (early growth response 2)
- Eif6 (eukaryotic translation initiation factor 6)
- Elovl3 (ELOVL fatty acid elongase 3)
- Errfi1 (ERBB receptor feedback inhibitor 1)
- Fcer1g (Fc receptor, IgE, high affinity I, gamma polypeptide)
- Fcgr3 (Fc receptor, IgG, low affinity III)
- Fgl2 (fibrinogen-like protein 2)
- FHL3CRLF2
- Fos (Fos proto-oncogene, AP-1 transcription factor subunit)
- Frg1 (FSHD region gene 1)
- Gem (GTP binding protein overexpressed in skeletal muscle)
- Gmfb (glia maturation factor, beta)
- Guk1 (guanylate kinase 1)
- H2-Aa (histocompatibility 2, class II antigen A, alpha)
- H2-DMa (histocompatibility 2, class II, locus DMa)
- H2-Eb1 (histocompatibility 2, class II antigen E beta)
- Hddc3 (HD domain containing 3)
- Hmox1 (heme oxygenase 1)
- Hsp90aa1 (heat shock protein 90, alpha (cytosolic), class A member 1)
- Hspa1a (heat shock protein family A (Hsp70) member 1A)
- Hspe1 (heat shock protein 1 (chaperonin 10))
- Hyal1 (hyaluronoglucosaminidase 1)
- Ier2 (immediate early response 2)
- Ier5 (immediate early response 5)
- Ifi30 (interferon gamma inducible protein 30)
- Il6 (interleukin 6)
- Junb (jun B proto-oncogene, AP-1 transcription factor subunit)
- Klf2 (Kruppel-like transcription factor 2 (lung))
- Klf4 (Kruppel-like transcription factor 4 (gut))
- Letmd1 (LETM1 domain containing 1)
- Litaf (LPS-induced TN factor)
- Lpl (lipoprotein lipase)
- Lrrk2 (leucine-rich repeat kinase 2)
- Lyz1 (lysozyme 1)
- Midn (midnolin)
- Ms4a6c (membrane-spanning 4-domains, subfamily A, member 6C)
- Ms4a6d (membrane-spanning 4-domains, subfamily A, member 6D)
- Mt2 (metallothionein 2)
- Myl4 (myosin, light polypeptide 4)
- Myog (myogenin)
- Ncf2 (neutrophil cytosolic factor 2)
- Nedd4l (neural precursor cell expressed, developmentally down-regulated gene 4-like)
- Nin (ninein)
- Myc (Myc proto-oncogene, bHLH transcription factor)
- Npl (N-acetylneuraminate pyruvate lyase)
- Nr4a1 (nuclear receptor subfamily 4, group A, member 1)
- Opn1mw (opsin 1 (cone pigments), medium-wave-sensitive (color blindness, deutan))
- Plaur (plasminogen activator, urokinase receptor)
- Plek (pleckstrin)
- Rbp7 (retinol binding protein 7, cellular)
- Postn (periostin, osteoblast specific factor)
- Prkar2b (protein kinase, cAMP dependent regulatory, type II beta)
- Cap1 (cyclase associated actin cytoskeleton regulatory protein 1)
- Rai14 (retinoic acid induced 14)
- Rhpn2 (rhophilin, Rho GTPase binding protein 2)
- Zfp36 (zinc finger protein 36)
- Rpl29 (ribosomal protein L29)
- Rrad (Ras-related associated with diabetes)
- S100a4 (S100 calcium binding protein A4)
- S100a8 (S100 calcium binding protein A8 (calgranulin A))
- S100b (S100 protein, beta polypeptide, neural)
- Scoc (short coiled-coil protein)
- Serpina1b (serine (or cysteine) preptidase inhibitor, clade A, member 1B)
- Serpinb1a (serine (or cysteine) peptidase inhibitor, clade B, member 1a)
- Serpinb1b (serine (or cysteine) peptidase inhibitor, clade B, member 1b)
- Spp1 (secreted phosphoprotein 1)
- Sh3bp2 (SH3-domain binding protein 2)
- Six2 (sine oculis-related homeobox 2)
- Slc27a2 (solute carrier family 27 (fatty acid transporter), member 2)
- Sln (sarcolipin)
- Socs3 (suppressor of cytokine signaling 3)
- Srsf2 (serine and arginine-rich splicing factor 2)
- Stat3 (signal transducer and activator of transcription 3)
- Supt16 (SPT16, facilitates chromatin remodeling subunit)
- Timp1 (tissue inhibitor of metalloproteinase 1)
- Tnfaip6 (tumor necrosis factor alpha induced protein 6)
- Tpmt (thiopurine methyltransferase)
- Ttc28 (tetratricopeptide repeat domain 28)
- Tubb6 (tubulin, beta 6 class V)
- Ucp1 (uncoupling protein 1 (mitochondrial, proton carrier))
- Ugdh (UDP-glucose dehydrogenase)
- Vcp (valosin containing protein)
